Organism: Homo sapiens
Source: Enrichr library LINCS L1000 Chem Pert
Set type: genes differentially expressed after treatment with a drug or compound
Resource: https://clue.io/

Up-regulated or higher (86):
- CYC1 (cytochrome c1)
- MAOA (monoamine oxidase A)
- FGFR1 (fibroblast growth factor receptor 1)
- TPM2 (tropomyosin 2)
- ARHGEF40 (Rho guanine nucleotide exchange factor 40)
- COQ8A (coenzyme Q8A)
- FHL1 (four and a half LIM domains 1)
- GMDS (GDP-mannose 4,6-dehydratase)
- PLA2G2A (phospholipase A2 group IIA)
- RNASE4 (ribonuclease A family member 4)
- MSLN (mesothelin)
- TSPAN4 (tetraspanin 4)
- GNA15 (G protein subunit alpha 15)
- ITGA4 (integrin subunit alpha 4)
- EIF5A (eukaryotic translation initiation factor 5A)
- LSM5 (LSM5 homolog, U6 small nuclear RNA and mRNA degradation associated)
- ADGRL2 (adhesion G protein-coupled receptor L2)
- ACADVL (acyl-CoA dehydrogenase very long chain)
- PDZD2 (PDZ domain containing 2)
- THSD7A (thrombospondin type 1 domain containing 7A)
- PIR (pirin)
- SLC39A4 (solute carrier family 39 member 4)
- ANG (angiogenin)
- CLIC5 (CLIC family member 5)
- PAPSS2 (3'-phosphoadenosine 5'-phosphosulfate synthase 2)
- NT5E (5'-nucleotidase ecto)
- C2CD2 (C2 calcium dependent domain containing 2)
- AREG (amphiregulin)
- TREM1 (triggering receptor expressed on myeloid cells 1)
- CDKN1C (cyclin dependent kinase inhibitor 1C)
- TNS1 (tensin 1)
- GOLGA4 (golgin A4)
- MGLL (monoglyceride lipase)
- ENOSF1 (enolase superfamily member 1)
- VWA8 (von Willebrand factor A domain containing 8)
- MDFIC (MyoD family inhibitor domain containing)
- GPX3 (glutathione peroxidase 3)
- STEAP1 (STEAP family member 1)
- SCRIB (scribble planar cell polarity protein)
- SGCB (sarcoglycan beta)
- TRH (thyrotropin releasing hormone)
- SRPX (sushi repeat containing protein X-linked)
- LTA4H (leukotriene A4 hydrolase)
- HLA-DQA1 (major histocompatibility complex, class II, DQ alpha 1)
- LEPR (leptin receptor)
- IDH2 (isocitrate dehydrogenase (NADP(+)) 2)
- HDLBP (high density lipoprotein binding protein)
- PAM (peptidylglycine alpha-amidating monooxygenase)
- HIBCH (3-hydroxyisobutyryl-CoA hydrolase)
- FBN2 (fibrillin 2)
- TNNT1 (troponin T1, slow skeletal type)
- NID1 (nidogen 1)
- ADGRF5 (adhesion G protein-coupled receptor F5)
- LIMCH1 (LIM and calponin homology domains 1)
- MAGEA6 (MAGE family member A6)
- MSN (moesin)
- THBS4 (thrombospondin 4)
- CAV2 (caveolin 2)
- TFPI2 (tissue factor pathway inhibitor 2)
- DNM1 (dynamin 1)
- KHDC4 (KH domain containing 4, pre-mRNA splicing factor)
- PELI2 (pellino E3 ubiquitin protein ligase family member 2)
- TNNC1 (troponin C1, slow skeletal and cardiac type)
- SLN (sarcolipin)
- AEBP1 (AE binding protein 1)
- SORD (sorbitol dehydrogenase)
- PFKM (phosphofructokinase, muscle)
- SH3YL1 (SH3 and SYLF domain containing 1)
- MYBPC1 (myosin binding protein C1)
- CPM (carboxypeptidase M)
- ME1 (malic enzyme 1)
- PLAGL1 (PLAG1 like zinc finger 1)
- CDK5RAP3 (CDK5 regulatory subunit associated protein 3)
- STAT3 (signal transducer and activator of transcription 3)
- MARCO (macrophage receptor with collagenous structure)
- MYL2 (myosin light chain 2)
- PRAME (PRAME nuclear receptor transcriptional regulator)
- FGFR3 (fibroblast growth factor receptor 3)
- NMU (neuromedin U)
- MT1E (metallothionein 1E)
- TPGS2 (tubulin polyglutamylase complex subunit 2)
- ACSL3 (acyl-CoA synthetase long chain family member 3)
- SFRP1 (secreted frizzled related protein 1)
- PLSCR1 (phospholipid scramblase 1)
- FLRT2 (fibronectin leucine rich transmembrane protein 2)
- EFEMP1 (EGF-like fibulin extracellular matrix protein 1)

Down-regulated or lower (91):
ADAMDEC1, ADGRG2, ADO, AIM2, ASF1A, AURKA, AUTS2, BASP1, BEX4, CADM1, CALML5, CAMK2N1, CCNA2, CCNE2, CCNF, CD24, CDC25A, CDKN2AIP, CEBPA, CEBPZ, CHIC2, CITED2, CKS2, CLU, CRISP3,
CSRNP2, CXCL13, CXCL14, CYB561, DBF4, DCLK1, DDIT4, DEGS1, DNAJB1, DYRK2, EGR1, EGR2, EIF5, ENPP1, FBXL14, FBXO28, FLRT3, FZD7, GABPB1, GATA3, HERPUD1, IER2, IER5, IGF1R, JADE2,
KMT5B, KRT5, LTF, MAPK6, MARCKS, MBP, NAT1, NET1, NFIL3, NFKBIA, NVL, PCF11, PHLPP2, PIK3R3, PIP, PIP4K2B, PLEKHF2, PRDM2, PSMB8, RHOB, RPP38, SCGB2A2, SERPINB2, SIRT1, SLC20A1,
SLC2A3, SLC30A1, SNAP25, SOX4, SPP1, SRSF7, TBP, TBPL1, TFAM, TFAP2A, TFAP2B, THAP12, TSKU, USP1, ZBTB38, ZZZ3

Gene list: LJP006 MCF7 3H-A443654-1.11
